Prkcz KO mouse GSE29145 sample 1242
Mus musculus, Enrichr library Gene Perturbations from GEO

Study: GSE29145
Set type: genes differentially expressed after knockdown, knockout, mutation or overexpression of the named gene
Resource: http://www.ncbi.nlm.nih.gov/geo/

Up-regulated or higher (427):
Idi1, Pde12, Vasn, Gm14419, Ifitm6, Tbx2, Rras2, Srsf3, Pik3r3, Nop58, Filip1l, Fubp3, Srpk2, Igf2bp2, Nfil3, Prkaa1, Cpa3, Amy1, Ptbp2, A130040M12Rik, Ccl8, Tab3, Rrp12, Cxcl14, P2ry6,
Klhl40, Pygl, Ptpn4, Zfp263, Lilrb4a, Timp1, Eea1, Slc10a6, Lcn2, Resf1, Efhd2, Tmx1, B230337E12Rik, Pxylp1, Glt28d2, Nudt18, Ccl6, Enah, Tox3, Scin, S1pr1, Edn1, Tubb2a, Zfp326, LOC75771,
Slc38a2, Plekha8, Bpnt1, Cd44, Gtf2f2, Ccn1, Sco1, Rida, Sgk1, Cma1, Snx10, Eprn, 6330563C09Rik, Egr2, Rtn4, Ier2, Ifrd1, Rasl11b, Chm, Ell2, 2210418O10Rik, 1200016E24RIK, Ankrd23, Ccn5, Tmem123,
1110002E22Rik, Abra, Cd14, Nabp1, Hspa1l, 8030442B05Rik, Rel, Ifit2, Klhl41, Gca, Picalm, Klf4, Gm8203, Ddit4, Gm8801, Rnf115, Tgfb2, Gem, Socs3, Psat1, Helz2, Phldb2, E230013L22Rik, Thbs1, Snhg14,
Ankrd2, Ube2q2, Fpr2, S100a9, Ms4a6b, Noazfp, A130012E19Rik, Sprr1a, Pnp2, Scoc, Nherf4, Slitrk4, Thrap3, Sumf1, Spred1, Atf3, Hspa1b, Errfi1, Pakap, Prss23, Ugdh, Mtmr2, Ifit1, Mcm3ap, Ccl7,
Actc1dt, Mtmr12, Rcan1, Dcun1d3, Kpna2, Maff, Dram1, Zdhhc21, Xirp1, Otud1, Fgl2, Nab2, Gm14057, Btbd10, Zfp62, Eva1a, S100a8, C1rb, 2310040G07Rik, Klf16, A130038J17Rik, Tmem45a, Zfp36, Ldb2, C330006P03Rik,
Zfp931, Marcksl1, Rgs19, Eif1a, Gm14325, 9230108I15Rik, Lad1, Rgcc, Caap1, Ago2, Chsy1, Gm3373, Egf, Alad, Tjp2, Bmper, Pcdhb20, Atp7a, Pou3f1, Gde1, Eef1akmt2, 2810455D13Rik, Cep170, Tuba1c, Napepld,
B430203I24Rik, 1500009L16Rik, 2610319H10Rik, Cdr2, Plscr1, Tmem71, Kif26b, Nr4a3, Shc4, Gan, Yy2, LOC100505062, 1700023H06Rik, Shb, Ptprr, Klf2, Spp1, Ch25h, 5033430I15Rik, Ereg, Col5a2, B3galt2, Tgfbi, Wif1, Synpo2l,
Prg4, Clec4a3, Nuak1, Xlr4c, Fosl2, Rmdn2, Actr3, Mir22hg, Pdcd7, Gm14288, Mob3a, Fah, Gnai3, BC010981, Rnft1, Ltbp2, Bhlhe40, Hbegf, Upk3b, Il6, Pald1, Ccl2, Slc41a2, Pcdhb17, Klhl2,
Abi3bp, Ptpn12, Csnk1g3, Rab20, Sirt1, Hal, Ccn2, Itga1, Cyrib, Tlcd5, Gm14434, Ints2, 9930024M15Rik, Egr1, Chuk, Cyb561, Ctps1, Ogfrl1, Tdg, Otulin, Gtpbp4, AA409587, Sat1, Cul5, Ermardl1,
Tm6sf1, Ccl12, Ccnk, Gm14326, Adamts1, Lrrfip1, Il15, Csrnp1, Myc, Gas2l3, Akirin1, Pdlim3, Isg20l2, Cubn, Calhm5, Gga2, Pprc1, Col4a5, Thbd, Cd52, Vegfc, Lcp1, Phlda1, Enpep, Pramel12,
Zcchc10, Hspa1a, Per1, Enoph1, Cebpd, Csf2rb2, Ccdc146, Cytip, 1700012D01Rik, Azin1, Polr1e, Irs2, Cfh, Nudcd2, H2ac19, Rnd3, Tnfaip6, Styxl2, Pwwp3b, Btg2, Tent5a, Zfyve16, Fgf16, Slc25a36, Fgf18,
Ccnyl1, Snord47, Nedd9, Tmprss13, Cmtm6, Gch1, 3830403N18Rik, Smad1, LOC100040601, Sap30, Pdgfc, Taf9-ps, Bambi, Pfas, Nrn1, Fat1, Ntn4, Serpine1, 4921524J17Rik, Cdkn1a, Adamts9, Uap1, Ldlrad3, Hecw2, Ehbp1,
Slc25a16, Hcn1, Nppb, Ofd1, Aldh1a2, Dnajb14, Zfp568, Atp8b1, Rrp8, Plscr2, Nfkbia, Rnf125, Ckap4, Mir17hg, Rai2, Slc25a31, Malt1, Apold1, Vasp, 1700071A11Rik, Sowahc, Uck2, Nufip2, Ubtd2, Mcam,
Ier5, Gsta1, Tstd2, Dusp1, Kcnq1ot1, Cpap, Kif5b, Map3k1, AI607873, Mat2a, Smim3, Wsb1, Neb, Gask1b, Asb5, Kdm2b, Tnfrsf12a, Arrdc3, Depp1, Zzz3, Ankrd28, Nfkbiz, Rasl2-9, Jun, Ampd2,
1500002F19Rik, Chaserr, Ccdc122, Gm2897, 9130004J05Rik, Cnn1, Gm13889, Sp3, Igfbp3, Spsb4, Itpripl2, Tiparp, Jakmip3, Ywhaz, Plekho1, Lmcd1, Serinc5, Jdp2, 6030422H21Rik, Cd163, Fem1b, Pkdcc, Gadd45g, Nr4a1, Chac2,
Csgalnact2, Dipk2a, Klhl6, Met, Hdhd3, Lrrn4, Ppm1h, Cerk, C030011L09Rik, Zbed4, Usp38, B430316J06Rik, Ctbp2, Mt2, Lrp11, Junb, Ppm1e, Sh2d4a, A130010J15Rik, Egr3, Klf6, Sdc4, Ctss, 9330112F22Rik, Hck,
LOC106740, Fos

Down-regulated or lower (173):
4933435E02Rik LOC497255 Ccdc33 Herpud1 Birc7 AV099323 Fam78b Magea8 AI118078 Fam170b 4933433G08Rik Zc3h3 Tmt1a3 Pik3ip1 Cyp1a1 Tmem174 Celsr1 Mgll Serinc2 Cbx2 Dctn5 Lpar6 Cldn5 AU015230 Ano10
Lum Gm2090 1700018F24Rik BC048507 Pcdha11 Rag2 4930588J15Rik A930018M24Rik Alas2 Tcp10a Speer3 Tex48 Stard6 Pfkfb1 LOC552874 D730045B01Rik Slc22a16 Elmod3 AU023617 Pkd2l1 Dapk2 Pdxp Zfp87 Abcd4 Gm19277
Agrp Rhobtb1 Frat1 Rsph1 Klk1b21 Lama1 Chad LOC100125594 Tmem86a Zscan2 LOC100503611 Gp1ba Zfp354b 4930533B01Rik Ccdc61 Coq7 Sult1c1 Shd D130051D11Rik Aldh1a1 Mospd4 Qpct Ypel3 A330049N07Rik Mgat4e
Cenpf Zdhhc19 Hdac11 Grin1 A330043J11Rik Lce1d Kif20a 1700003E16Rik Flt3l Zfyve21 Nphs1 Art5 Emilin2 Slc16a13 2900057H02Rik Spmip9 Tbx5 Chtf18 Bcl2l11 Tmem82 6720475J19Rik Zbtb16 Cfap126 Shld1 4930505N22Rik
Hlf Ubald2 2310047D07Rik Sox18 Aicda Usp17lc Gpam Prxl2b Msmb Fmo4 Cdsn Dusp18 LOC100505088 Chrm3 Atosa Irx1 Gjd4 Klk1b5 2900052N01Rik Gsc Trhr2 Lgals4 Plekhf1 2700079J08Rik Dynlt1a
Hadh 1700003P14Rik B4galnt4 Chchd2l2 AI429214 Ift70b Dvl3 Txnip Ccng2 Odad4 Hmgb4 Slc1a7 Tcp11l2 Vax1 1700010B09Rik Akp3 Tmc7 Tmc4 Cma2 Gbgt1 9330198N18Rik Vsig8 H2-T24 Rbm38 Rab5c
Gipc3 1700001K19Rik 4631423B10Rik Cdk20 Stab2 H2-T11-ps Slc25a22 H3c14 Ucp3 Gm3893 Zfp750 Iglc3 Adam6b Map2k6 Rfx8 Gbp10 Gbp6 Gdpgp1 Klhl10 Fbxo32 H2ac23 Baiap3 Amotl2
